Organism: Homo sapiens
Source: Enrichr library LINCS L1000 Chem Pert
Set type: genes differentially expressed after treatment with a drug or compound
Resource: https://clue.io/

Up-regulated or higher (105):
NR4A3, ATG4A, ASGR1, NSG2, GHR, CA12, ATXN2L, ATF4, RAB3GAP2, INKA2, FAM182B, EP400, STMN1, BEST2, HMOX2, NAXD, ALOX5AP, ENSA, DCAF11, DHRS12, COL18A1, DSG2, MIA2, CALD1, CLCN7,
CYP2C9, HESX1, ARPP19, THRA, CAMK2B, MTMR7, AHCYL2, NCR3, SKP1, CLU, ESR1, VAPB, NR0B2, PPIG, CLEC1B, CD27, SMC1A, CD58, NOTCH1, MEIS3P1, TUBB6, ACKR4, CRLF1, ODR4, NR0B1,
SLC17A7, TM9SF3, C6orf62, OGFRL1, ACO2, OTUB1, EI24, APOE, TLCD3A, BAX, ERBB3, FAM174C, IGFBP1, RSU1, CBFA2T2, GNB5, TCTN1, BATF, CLTA, FGFR2, MRM1, BAG3, CTAGE11P, CCND2, P4HA2,
VWA7, GTF2H3, CRISP1, AURKB, LSM14A, ABI2, KAZALD1, RASGRF1, PRDX3, NBR1, BCL7C, EIF1AY, ZNF91, ARHGAP28, SGCB, CAPN9, GBE1, CEP68, MAP2K2, APBB2, DYRK2, ABCC3, VCAM1, CHRDL1, ABR,
CACNA1D, CD4, GET3, BHMT2, ALDH9A1

Down-regulated or lower (49):
ADM, ALX3, AP1M2, AP2S1, APEH, ARHGAP33, ARL3, ATP6V0C, ATXN1, BAHCC1, BBIP1, CACNA1I, CD6, CHMP1B, CISD1, COPB2, CYP1A1, DAXX, EPHB1, EPRS1, EPS8, EZR, GAPDH, GATA3, H2AC16,
HBB, HFE, JMJD6, MST1R, MTCL1, MYBL2, NOP14-AS1, NPBWR2, NPRL2, NTRK2, PLA2G4A, PMP22, PPP2R5D, PRKACA, PRR15L, PTPRK, RARB, SH3BP5, SHLD2, TBC1D1, TBX10, TMEM242, UBE3C, VPS72

Gene list: CPC006 SW620 6H-bi 2536-10.0
